Organism: Homo sapiens
Source: Harmonizome dataset LINCS L1000 CMAP Signatures of Differentially Expressed Genes for Small Molecules
Set type: small molecule perturbation
Association: gene-small molecule associations by differential expression of gene following small molecule perturbation
Measurement: gene expression by L1000 assay

Increased expression (44):
VGLL4 SELENBP1 PHGDH PHYH NIBAN1 IFITM1 GATM CPD G0S2 TSC22D3 VAT1 DUSP4 DDIT3 TPSB2 ADGRG2 H1-0 GAA AAMDC CHAC1 MXRA5 TSKU ATF3 AGR2 GBP2 GPX3
WIPI1 MDK CFB NRCAM TPSAB1 SOX9 CFD 1060P11.3 S100P ASNS DDIT4 SQSTM1 RAP1GAP COMP IFI27 CD99 SELENOP PDGFC C1R

Decreased expression (37):
- ESPL1 (extra spindle pole bodies like 1, separase)
- RGS2 (regulator of G protein signaling 2)
- KIF20A (kinesin family member 20A)
- CCNF (cyclin F)
- DLGAP5 (DLG associated protein 5)
- ORC6 (origin recognition complex subunit 6)
- ZWINT (ZW10 interacting kinetochore protein)
- MYBL1 (MYB proto-oncogene like 1)
- CCNB2 (cyclin B2)
- ARL6IP1 (ARL6 interacting reticulophagy regulator 1)
- FEN1 (flap structure-specific endonuclease 1)
- CCNA2 (cyclin A2)
- CDC25A (cell division cycle 25A)
- SHCBP1 (SHC binding and spindle associated 1)
- MAD2L1 (mitotic arrest deficient 2 like 1)
- CDH1 (cadherin 1)
- KIF14 (kinesin family member 14)
- TSPYL5 (TSPY like 5)
- SDC2 (syndecan 2)
- CDCA8 (cell division cycle associated 8)
- RRM2 (ribonucleotide reductase regulatory subunit M2)
- FOXM1 (forkhead box M1)
- NEK2 (NIMA related kinase 2)
- CKS2 (CDC28 protein kinase regulatory subunit 2)
- RACGAP1 (Rac GTPase activating protein 1)
- PRC1 (protein regulator of cytokinesis 1)
- DTL (denticleless E3 ubiquitin protein ligase adapter)
- ADCY1 (adenylate cyclase 1)
- DLK1 (delta like non-canonical Notch ligand 1)
- SMC1A (structural maintenance of chromosomes 1A)
- IGL (immunoglobulin lambda locus)
- BIRC5 (baculoviral IAP repeat containing 5)
- MELK (maternal embryonic leucine zipper kinase)
- PBK (PDZ binding kinase)
- SGK1 (serum/glucocorticoid regulated kinase 1)
- HSPH1 (heat shock protein family H (Hsp110) member 1)
- MKI67 (marker of proliferation Ki-67)

Gene list: BRD-K59962020_1-(3, 5-di-tert-butyl-4-hydroxyphenyl)-2-(2-(3-hydroxypropylamino)-5,6-dimethyl-1H-benzo[d]imidazol-1-yl)ethanone SP-5-111_MCF7_24.0_h_10.0_um
